# Aliskiren_HS-578T

Organism: Homo sapiens
Source: Harmonizome dataset Tahoe Therapeutics Tahoe 100M Perturbation Atlas
Set type: drug perturbation
Association: gene-drug perturbation associations by differential expression of gene following drug perturbation
Measurement: gene expression by RNA-seq

Aliskiren perturbation in HS-578T cell line (Tahoe Therapeutics)

Increased expression (100):
FN1 COL6A3 PLOD2 ITGA2 HSPA5 SPOCK1 FNDC3B MYH9 TRIO LAMC1 CD44 DST IL6ST SPTBN1 WWTR1 ASPH STAT1 PARP14 HIVEP2 LDHA HSP90AB1 ZBTB38 DCBLD2 MACF1 UBR5
RIGI ENO1 AHNAK NAV2 MAP4K4 PRKDC ALCAM HSPA8 SPAG9 ITGB1 PPFIBP1 COL4A1 BNIP3L HDAC9 HSP90AA1 JAK1 PRELID2 RBMS3 RPL3 FAT1 HIPK2 TNIP1 EIF4G2 CANX YBX1
SAMD9 SOD2 ADAM9 EEF2 TLN1 NFKB1 SLC4A7 MAP1B EEF1A1 JAG1 MYO10 TFPI ANXA2 SDC2 FTH1 AHR ARHGAP29 NEDD4L PLEC ITGA5 EIF2AK2 DSPP HYOU1 CTNNA1 CSF1
YWHAQ H1-0 ARRDC3 CADM1 SMAD3 ECE1 B2M HNRNPA2B1 FLNA SP100 DYNC1H1 MBNL1 NRIP1 ANO6 YWHAZ BIRC3 FXR1 GFPT2 NPM1 RNF145 OSBPL9 HAS2 GRB10 PICALM TSC22D2

Decreased expression (100):
- VIM (vimentin)
- IGFBP3 (insulin like growth factor binding protein 3)
- COL1A1 (collagen type I alpha 1 chain)
- SPARC (secreted protein acidic and cysteine rich)
- COL1A2 (collagen type I alpha 2 chain)
- TMSB10 (thymosin beta 10)
- NDRG1 (N-myc downstream regulated 1)
- TPM4 (tropomyosin 4)
- TMEM158 (transmembrane protein 158)
- RPL35A (ribosomal protein L35a)
- F3 (coagulation factor III, tissue factor)
- PTMA (prothymosin alpha)
- TIMP3 (TIMP metallopeptidase inhibitor 3)
- TGFBI (transforming growth factor beta induced)
- IER3 (immediate early response 3)
- SERPINE1 (serpin family E member 1)
- FTL (ferritin light chain)
- CDH13 (cadherin 13)
- RPS8 (ribosomal protein S8)
- EIF1 (eukaryotic translation initiation factor 1)
- ACTG1 (actin gamma 1)
- HLA-B (major histocompatibility complex, class I, B)
- P4HB (prolyl 4-hydroxylase subunit beta)
- RPS6 (ribosomal protein S6)
- STC1 (stanniocalcin 1)
- NKAIN3 (sodium/potassium transporting ATPase interacting 3)
- TPT1 (tumor protein, translationally-controlled 1)
- S100A9 (S100 calcium binding protein A9)
- S100A6 (S100 calcium binding protein A6)
- SERPINE2 (serpin family E member 2)
- ADAMTS6 (ADAM metallopeptidase with thrombospondin type 1 motif 6)
- MTDH (metadherin)
- RPL37A (ribosomal protein L37a)
- PDE10A (phosphodiesterase 10A)
- LOXL2 (lysyl oxidase like 2)
- DPYD (dihydropyrimidine dehydrogenase)
- ARL4C (ARF like GTPase 4C)
- CLMP (CXADR like cell adhesion molecule)
- SEMA5A (semaphorin 5A)
- RPS25 (ribosomal protein S25)
- TMEM165 (transmembrane protein 165)
- RPL37 (ribosomal protein L37)
- MRPS6 (mitochondrial ribosomal protein S6)
- RPS13 (ribosomal protein S13)
- RRBP1 (ribosome binding protein 1)
- PSD3 (pleckstrin and Sec7 domain containing 3)
- RPL9 (ribosomal protein L9)
- HM13 (histocompatibility minor 13)
- IL6 (interleukin 6)
- LIMS1 (LIM zinc finger domain containing 1)
- GNAS (GNAS complex locus)
- UQCRB (ubiquinol-cytochrome c reductase binding protein)
- CALD1 (caldesmon 1)
- RABGEF1 (RAB guanine nucleotide exchange factor 1)
- SLC38A2 (solute carrier family 38 member 2)
- RPLP2 (ribosomal protein lateral stalk subunit P2)
- LGALS1 (galectin 1)
- RPL36 (ribosomal protein L36)
- RPS16 (ribosomal protein S16)
- KPNB1 (karyopherin subunit beta 1)
- RPL31 (ribosomal protein L31)
- CMIP (c-Maf inducing protein)
- TRPS1 (transcriptional repressor GATA binding 1)
- ADM (adrenomedullin)
- RPL34 (ribosomal protein L34)
- RPLP1 (ribosomal protein lateral stalk subunit P1)
- GOLGA4 (golgin A4)
- CALU (calumenin)
- CHCHD2 (coiled-coil-helix-coiled-coil-helix domain containing 2)
- SIPA1L3 (signal induced proliferation associated 1 like 3)
- LRRFIP1 (LRR binding FLII interacting protein 1)
- ENO2 (enolase 2)
- RPL28 (ribosomal protein L28)
- RPL30 (ribosomal protein L30)
- COL5A1 (collagen type V alpha 1 chain)
- ARFGAP3 (ARF GTPase activating protein 3)
- RPS19 (ribosomal protein S19)
- RPS24 (ribosomal protein S24)
- CD63 (CD63 molecule)
- EEF1D (eukaryotic translation elongation factor 1 delta)
- MYDGF (myeloid derived growth factor)
- VDAC1 (voltage dependent anion channel 1)
- ZCCHC7 (zinc finger CCHC-type containing 7)
- COL3A1 (collagen type III alpha 1 chain)
- ATF4 (activating transcription factor 4)
- RAB2A (RAB2A, member RAS oncogene family)
- CAVIN1 (caveolae associated protein 1)
- RPS14 (ribosomal protein S14)
- RPS29 (ribosomal protein S29)
- SLC25A37 (solute carrier family 25 member 37)
- GGNBP2 (gametogenetin binding protein 2)
- FKBP10 (FKBP prolyl isomerase 10)
- BNC2 (basonuclin zinc finger protein 2)
- PAG1 (phosphoprotein membrane anchor with glycosphingolipid microdomains 1)
- RPS20 (ribosomal protein S20)
- ZMYND8 (zinc finger MYND-type containing 8)
- LMO4 (LIM domain only 4)
- HSPA9 (heat shock protein family A (Hsp70) member 9)
- CALR (calreticulin)
- ARPC2 (actin related protein 2/3 complex subunit 2)
